Chlorhexidine (diacetate)_SW 900
Homo sapiens, Harmonizome dataset Tahoe Therapeutics Tahoe 100M Perturbation Atlas

Chlorhexidine (diacetate) perturbation in SW 900 cell line (Tahoe Therapeutics)

Set type: drug perturbation
Association: gene-drug perturbation associations by differential expression of gene following drug perturbation
Measurement: gene expression by RNA-seq

Increased expression (100):
- NAMPT (nicotinamide phosphoribosyltransferase)
- FNDC3B (fibronectin type III domain containing 3B)
- NDRG1 (N-myc downstream regulated 1)
- DCBLD2 (discoidin, CUB and LCCL domain containing 2)
- GBE1 (1,4-alpha-glucan branching enzyme 1)
- TMEM156 (transmembrane protein 156)
- HIF1A (hypoxia inducible factor 1 subunit alpha)
- ITGA2 (integrin subunit alpha 2)
- MCTP2 (multiple C2 and transmembrane domain containing 2)
- PELO (pelota mRNA surveillance and ribosome rescue factor)
- EFNA5 (ephrin A5)
- MYH9 (myosin heavy chain 9)
- CAB39 (calcium binding protein 39)
- SMOX (spermine oxidase)
- CD109 (CD109 molecule)
- SMAD3 (SMAD family member 3)
- NRP1 (neuropilin 1)
- PRRC2C (proline rich coiled-coil 2C)
- ITGA1 (integrin subunit alpha 1)
- ETV6 (ETS variant transcription factor 6)
- GPCPD1 (glycerophosphocholine phosphodiesterase 1)
- ELL2 (elongation factor for RNA polymerase II 2)
- STC2 (stanniocalcin 2)
- PPFIBP1 (PPFIB scaffold protein 1)
- GPRC5A (G protein-coupled receptor class C group 5 member A)
- FAM13A (family with sequence similarity 13 member A)
- HIPK2 (homeodomain interacting protein kinase 2)
- TPM3 (tropomyosin 3)
- PTK2 (protein tyrosine kinase 2)
- CTNNB1 (catenin beta 1)
- P4HA1 (prolyl 4-hydroxylase subunit alpha 1)
- RUNX2 (RUNX family transcription factor 2)
- ITGB5 (integrin subunit beta 5)
- AFDN (afadin, adherens junction formation factor)
- OGA (O-GlcNAcase)
- DOCK5 (dedicator of cytokinesis 5)
- NRIP1 (nuclear receptor interacting protein 1)
- UBA6 (ubiquitin like modifier activating enzyme 6)
- AHR (aryl hydrocarbon receptor)
- MTR (5-methyltetrahydrofolate-homocysteine methyltransferase)
- SPRED1 (sprouty related EVH1 domain containing 1)
- ARRDC3 (arrestin domain containing 3)
- MAP3K5 (mitogen-activated protein kinase kinase kinase 5)
- ASPH (aspartate beta-hydroxylase)
- SLTM (SAFB like transcription modulator)
- HNRNPA1 (heterogeneous nuclear ribonucleoprotein A1)
- TRIO (trio Rho guanine nucleotide exchange factor)
- RPS12 (ribosomal protein S12)
- FAT1 (FAT atypical cadherin 1)
- SPTBN1 (spectrin beta, non-erythrocytic 1)
- MAP3K9 (mitogen-activated protein kinase kinase kinase 9)
- ARHGEF12 (Rho guanine nucleotide exchange factor 12)
- ZNRF1 (zinc and ring finger 1)
- RTN4 (reticulon 4)
- CDCP1 (CUB domain containing protein 1)
- DHRS3 (dehydrogenase/reductase 3)
- PLOD2 (procollagen-lysine,2-oxoglutarate 5-dioxygenase 2)
- SEC23A (SEC23 homolog A, COPII component)
- PHC2 (polyhomeotic homolog 2)
- HNRNPH1 (heterogeneous nuclear ribonucleoprotein H1)
- AOPEP (aminopeptidase O (putative))
- VEGFA (vascular endothelial growth factor A)
- NPC1 (NPC intracellular cholesterol transporter 1)
- VEGFC (vascular endothelial growth factor C)
- RASSF8 (Ras association domain family member 8)
- PRELID2 (PRELI domain containing 2)
- ZNF292 (zinc finger protein 292)
- DNMBP (dynamin binding protein)
- ETNK1 (ethanolamine kinase 1)
- GOLPH3 (golgi phosphoprotein 3)
- OSMR (oncostatin M receptor)
- ITGA3 (integrin subunit alpha 3)
- DUSP6 (dual specificity phosphatase 6)
- DST (dystonin)
- CFB (complement factor B)
- KLHL5 (kelch like family member 5)
- UGCG (UDP-glucose ceramide glucosyltransferase)
- ANXA5 (annexin A5)
- MAP4K4 (mitogen-activated protein kinase kinase kinase kinase 4)
- WWTR1 (WW domain containing transcription regulator 1)
- NUP58 (nucleoporin 58)
- TXNRD1 (thioredoxin reductase 1)
- MAP3K2 (mitogen-activated protein kinase kinase kinase 2)
- NAV2 (neuron navigator 2)
- LAMC1 (laminin subunit gamma 1)
- PTPN12 (protein tyrosine phosphatase non-receptor type 12)
- SYNJ2 (synaptojanin 2)
- MGST1 (microsomal glutathione S-transferase 1)
- SLC6A6 (solute carrier family 6 member 6)
- TENT2 (terminal nucleotidyltransferase 2)
- MAML2 (mastermind like transcriptional coactivator 2)
- FBXL5 (F-box and leucine rich repeat protein 5)
- ANKRD11 (ankyrin repeat domain 11)
- GPAT3 (glycerol-3-phosphate acyltransferase 3)
- GALNT2 (polypeptide N-acetylgalactosaminyltransferase 2)
- PRPF8 (pre-mRNA processing factor 8)
- PTBP2 (polypyrimidine tract binding protein 2)
- RB1CC1 (RB1 inducible coiled-coil 1)
- SNX9 (sorting nexin 9)
- ADAR (adenosine deaminase RNA specific)

Decreased expression (100):
GAPDH CYP1B1 HSPA5 PTGS2 PTMA HSP90B1 SQSTM1 FN1 CANX INTS6 NRG1 SCD ZSWIM6 ZC3HAV1 VCL AEBP2 SYT1 GNAS TMSB4X TPT1 GFPT1 FTL SEMA4A IER3 RPS24
BZW1 UGDH MKLN1 NCOA7 HDLBP SLC38A2 TMEM263 H1-0 CXCL8 ACTG1 LRRC23 RPS6 LOC102724023 S100A6 P4HA2 RPS5 ASH1L NPM1 S100A10 TGFB1 RRBP1 PALLD ARF1 FBXO11 MTDH
TMSB10 RTN3 ADIPOR2 ERO1B VIM RAB1A ATP1B1 STAU1 BICD1 ATF6 PLIN2 TTC3 RPL28 FUS INSIG1 GOLGB1 KDM3A CCDC138 CRK SPDYA RABGEF1 SP100 FTH1 RPS20 RPS19
FOS KRT81 YWHAE IRF2BP2 RPL31 EIF1 SEC31A PABPC1 ABL2 ABLIM1 RAB7A PARP14 RAB31 TTC19 SLC25A36 POU2F2 MBD5 RPS25 MORF4L2 PLEKHB2 CLIC4 WSB1 GLG1 LY6E RHEB
